Organism: Homo sapiens
Source: Harmonizome dataset NIBR DRUG-seq U2OS MoA Box Gene Expression Profiles
Set type: drug perturbation
Association: gene-drug perturbation associations by differential expression of gene following drug perturbation
Measurement: gene expression by RNA-seq

Increased expression (60):
KISS1, ATP6V0B, C19orf33, RPL18A, FAU, MYL2, RPS15, CRYAB, TGM2, APRT, RPLP2, HDAC5, LSM7, RPS5, PHPT1, APOBEC3B, UBA52, RPS9, TMEM160, RPL28, MYL6, PTP4A3, UQCR11, IFITM3, SSR4,
GUK1, TNNI3, UBC, RPS21, SCO2, NDUFA11, RPL30, RPL35A, SNRPD2, FES, TM4SF1, POLR2L, RPS29, RHOC, YIF1B, RPL13A, SCARA3, ALPL, CPNE2, NME1, ROMO1, RPL26, LRRC75A, TUBG1, SYTL3,
BCL11B, RPL37A, TMEM219, TRIP6, MRPL52, COX5B, ATP5MC1, ID3, CD63, ITPA

Decreased expression (54):
- PKM (pyruvate kinase M1/2)
- PLRG1 (pleiotropic regulator 1)
- SSRP1 (structure specific recognition protein 1)
- KPNB1 (karyopherin subunit beta 1)
- TMEM245 (transmembrane protein 245)
- POTEF (POTE ankyrin domain family member F)
- YBX3 (Y-box binding protein 3)
- YIPF5 (Yip1 domain family member 5)
- NSFL1C (NSFL1 cofactor)
- COL6A1 (collagen type VI alpha 1 chain)
- MCM3 (minichromosome maintenance complex component 3)
- YRDC (yrdC N6-threonylcarbamoyltransferase domain containing)
- TTC5 (tetratricopeptide repeat domain 5)
- TUBB6 (tubulin beta 6 class V)
- HNRNPA2B1 (heterogeneous nuclear ribonucleoprotein A2/B1)
- DHRS2 (dehydrogenase/reductase 2)
- RAB14 (RAB14, member RAS oncogene family)
- PRPSAP1 (phosphoribosyl pyrophosphate synthetase associated protein 1)
- NEIL2 (nei like DNA glycosylase 2)
- GLIPR2 (GLI pathogenesis related 2)
- PCBP1 (poly(rC) binding protein 1)
- EEF2 (eukaryotic translation elongation factor 2)
- HNRNPD (heterogeneous nuclear ribonucleoprotein D)
- SNAPC1 (small nuclear RNA activating complex polypeptide 1)
- PPM1G (protein phosphatase, Mg2+/Mn2+ dependent 1G)
- PPP6R3 (protein phosphatase 6 regulatory subunit 3)
- ARF1 (ARF GTPase 1)
- EIF3B (eukaryotic translation initiation factor 3 subunit B)
- TRMT61A (tRNA methyltransferase 61A)
- ABHD16A (abhydrolase domain containing 16A, phospholipase)
- PRPF19 (pre-mRNA processing factor 19)
- SLC7A1 (solute carrier family 7 member 1)
- ZNF48 (zinc finger protein 48)
- HNRNPM (heterogeneous nuclear ribonucleoprotein M)
- S100A10 (S100 calcium binding protein A10)
- NFKBIA (NFKB inhibitor alpha)
- BZW2 (basic leucine zipper and W2 domains 2)
- MYH10 (myosin heavy chain 10)
- INHBA (inhibin subunit beta A)
- ELAVL1 (ELAV like RNA binding protein 1)
- CKAP5 (cytoskeleton associated protein 5)
- CCNI (cyclin I)
- PLP2 (proteolipid protein 2)
- PGK1 (phosphoglycerate kinase 1)
- SLC25A21 (solute carrier family 25 member 21)
- CDC42BPB (CDC42 binding protein kinase beta)
- APLP2 (amyloid beta precursor like protein 2)
- KTN1 (kinectin 1)
- HSPA1A (heat shock protein family A (Hsp70) member 1A)
- CLK3 (CDC like kinase 3)
- POLM (DNA polymerase mu)
- PRKCA (protein kinase C alpha)
- SAMD8 (sterile alpha motif domain containing 8)
- RAB7B (RAB7B, member RAS oncogene family)

Set: BA-97-CI76_10uM
Dose=10uM, [(3R)-1-[2-(1,2-oxazol-3-ylamino)-2-oxoethyl]-1-azoniabicyclo[2.2.2]octan-3-yl] (2R)-2-cyclohexyl-2-hydroxy-2-phenylacetate (Novartis, 42601836)
Link: https://pubchem.ncbi.nlm.nih.gov/compound/42601836
